Gene list: CPC018 HT29 6H-nsc 632839 hydrochloride-10.0
Species: Homo sapiens
Database: Enrichr library LINCS L1000 Chem Pert
Set type: genes differentially expressed after treatment with a drug or compound
Resource: https://clue.io/

Up-regulated or higher (184):
COPZ2, P4HA2, CNIH3, FBXL12, KLHL21, NUSAP1, NOTCH1, HOXA1, HSPH1, HOMER2, CALM3, PLXNA1, C6orf62, DDX18, SLC22A1, CLN3, BATF, ALDH1A3, RFC2, ICAM3, SSTR3, CDHR1, CPD, MELK, VWA7,
CAPN10, BTD, ELAC2, ANKRD12, HLTF, PRX, ITPR1, CEP76, ADH5, ADAM11, SRPK3, RPL18, PTK2B, FN1, C11ORF48, LOXL1, ZNF586, PLXNB1, ODR4, SLC30A10, NPEPL1, CCND2, ACTG1, ACAA2, RFPL2,
AKR1B1, MNAT1, SPPL2B, MVB12B, PRCP, FOXC2, SLC27A3, CENPI, CCDC59, HSP90B1, DSG2, PMM2, DICER1, ESR1, COPZ1, CCL17, CTBP1, CEP68, XYLB, BBX, MIA2, BNC2, CA12, NALF1, C5,
HAUS5, ALDOB, TWF2, GPC1, POLD4, FAM149B1, IGHM, CD40, SPINK2, RFX1, ADCY2, CLU, AMZ2, SH3BP5, HEMK1, ADRA2A, GULP1, LOXL3, CACNA1B, HTR5A, RPA1, RHOV, SYNGR3, CCR9, BAP1,
ANP32A, PAX4, DUSP5, TRIM13, ERLIN1, ABCA1, FAM153A, ERGIC3, HLF, ACO2, PKLR, TFDP2, CACYBP, ATP11A, NREP, HEBP1, APEH, ASRGL1, HNRNPH2, SMC1A, DNAI2, NOP16, EDA2R, OR10H2, SOD2,
REG1CP, JPT2, AP2S1, PRKAG2, ARHGAP28, FBL, FNBP1, CLCN3, EPOR, AKAP8L, SIKE1, C11orf71, EP300, REEP4, APOE, ENSA, PHGDH, HNRNPAB, SLC3A2, EPS8L1, AP1M2, DAP, NUDT21, EDEM3, ANKRA2,
CCL25, SORBS3, HSPG2, PLXDC1, AASS, CD81, UBE2C, MPIG6B, ITGB3BP, SOX11, AQP1, AIRIM, BSPRY, HNF4G, RNASEH2A, PAN2, CAT, CLPX, ALDH3A1, NABP1, CAPZA2, ELAVL1, TCERG1, SNCA, AMT,
UBQLN2, IVNS1ABP, RITA1, PCDH7, POLG2, ARHGEF3, PODXL, PPP1R14B, SERPINB13

Down-regulated or lower (66):
ADK, AFM, ALDH6A1, ALDOA, AP3S2, ARFGEF1, ASB1, ASMT, ATF6, ATP6V0A2, BCAT1, BICD1, BLNK, BLOC1S1, CALU, CARMIL1, CCNC, CD209, CDC34, CEP57, CHKA, CLEC1B, CNTNAP1, COPB2, CRYZ,
CTTN, CYFIP2, DAXX, DDX19A, DDX3X, DHRS2, DNAJB1, DSP, ENPP4, EXT2, FOXK2, GFPT1, GUF1, HAND2, HESX1, HS3ST1, JMJD6, LIG3, MAPKAPK2, NOS3, NPRL2, NUS1P3, OXCT1, PLCB3, PPP2R5D,
PTK2, RASGRF1, RBM6, RECK, RTN2, STAT5B, TM4SF1, TOR1AIP1, ZNF783, ZNF79, ZNHIT2, ZNHIT3, ZNHIT6, ZSCAN18, ZSCAN2, ZSCAN5A
